Organism: Homo sapiens
Source: CM4AI KOLF21J CRISPRi Gene Perturbation Atlas, Harmonizome

Up-regulated genes (217):
FABP12, TSPEAR, PTPN1, LAMB4, METRNL, ZBED6, POLM, GNA14, RHOV, HSPA6, EBF1, GSKIP, ST6GALNAC1, KLK11, CNTN3, EFCAB12, SPATA46, CLEC9A, PCP4L1, OR10AG1, TANC1, MTM1, GATA4, TMEM190, TAS2R3,
MAST2, SRPK3, SOWAHD, CPXM1, IZUMO4, ARL8B, PRKAG3, NRAP, DSG3, ZAR1, CDK5RAP1, TMEM119, GOLGA8R, FETUB, MLN, TMEFF2, H2BC1, IQCN, OR13A1, TNFRSF6B, ACCSL, NT5C1B, RSPH9, PROP1, C10orf143,
PPBP, DEPDC1, BARHL1, GPX6, UFSP1, PLAU, CLIC5, WNT8A, ZAR1L, PEAR1, MYO16, CD8B2, ICAM5, PSMD4, SYTL3, CD93, FAM229A, FPGS, LRRC43, A1CF, THBD, GJA9, STRC, HIC1, ANKRD27,
KCTD21, NLRP1, PASD1, DRD1, TMOD4, RNF39, TINF2, DRD2, HAUS3, SNX2, KRT17, MAPK11, OR7C1, MPO, AQP6, GHRH, ZNF506, FNDC8, NDRG1, HTR3C, TSGA13, BAHCC1, CYP2D6, SCG2, TMEM52B,
GTSE1, GTF2A1L, CPLX1, TM9SF2, CNGA4, AIFM3, H3-7, TEX55, PRSS41, AFG2A, COL9A2, COL11A2, CAGE1, EN2, FBXO4, NKTR, NACA2, SPMIP3, NPC1L1, FLT4, PRRT4, AXDND1, GOLGA8H, DNAJC5G, DNAH6,
FCN3, NAT1, SPNS2, WNT3A, IFITM10, HMX3, GREM1, CHD4, CLMB, F2, INSM1, VCX, LSM14B, CIITA, CCDC116, DBP, MTRR, POU4F1, DOCK11, RGS4, MTMR11, TMPRSS15, UXT, CFAP141, PRICKLE4,
COL21A1, NUDT18, WEE2, CD69, GOLGA8O, FUT6, LOC124901449, TM4SF20, HSPH1, OTOF, LRRC25, LRP2BP, GABRA6, SGK2, KCNK6, ASB11, IL9R, CEL, TBC1D3L, MMP12, FMO2, HLX, ITGB7, PAX3, SPINK14,
PROB1, AP4B1, LRRC72, TRIM10, KLK6, L2HGDH, CYP26B1, HS3ST4, BABAM2, ASCL2, SLC25A41, ALLC, OR2A12, TAS2R31, AGBL4, ZKSCAN8, LOC124902694, UNC45B, ADAT3, FAM9C, EIF4B, SNX10, GFRA3, LEP, DDX53,
CCDC13, TMEM272, RAB18, RSPO3, FBXO43, UBQLNL, PSMD2, ARHGAP40, LY6H, EXTL1, MST1, PXDNL, PIP5KL1, SERINC4, GRHL2, ZNF705B, MYEF2

Silenced gene: CACUL1
